# AD-32-RF17_0.1uM

Organism: Homo sapiens
Source: Harmonizome dataset NIBR DRUG-seq U2OS MoA Box Gene Expression Profiles
Set type: drug perturbation
Association: gene-drug perturbation associations by differential expression of gene following drug perturbation
Measurement: gene expression by RNA-seq

Dose=0.1uM, (3s,4r,5r)-N-Cyclopropyl-N'-[(2r)-1-Ethoxy-4-Methylpentan-2-Yl]-4-Hydroxy-N-[5-(Propan-2-Yl)pyridin-2-Yl]piperidine-3,5-Dicarboxamide, Renin Inhibitors;direct renin inhibitor targeting REN (Novartis, 25143506)

Increased expression (3):
- PPDPF (pancreatic progenitor cell differentiation and proliferation factor)
- DHPS (deoxyhypusine synthase)
- SF3B6 (splicing factor 3b subunit 6)

Decreased expression (4):
- SMG1 (SMG1 nonsense mediated mRNA decay associated PI3K related kinase)
- S100A3 (S100 calcium binding protein A3)
- EIF3I (eukaryotic translation initiation factor 3 subunit I)
- STX16 (syntaxin 16)

Link: https://pubchem.ncbi.nlm.nih.gov/compound/25143506
